# AF-19-OG56_0.01uM

Organism: Homo sapiens
Source: Harmonizome dataset NIBR DRUG-seq U2OS MoA Box Gene Expression Profiles
Set type: drug perturbation
Association: gene-drug perturbation associations by differential expression of gene following drug perturbation
Measurement: gene expression by RNA-seq

Dose=0.01uM, N-(4-((4-(Cyclopentanecarbonyl)piperazin-1-yl)sulfonyl)phenyl)acrylamide, Tissue transglutaminase inhibitor targeting TGM2 (Novartis, 52938669)

Increased expression (1):
RPL31

Link: https://pubchem.ncbi.nlm.nih.gov/compound/52938669
